# SA-96805

Organism: Homo sapiens
Source: Harmonizome dataset LINCS L1000 CMAP Chemical Perturbation Consensus Signatures
Set type: small molecule perturbation
Association: gene-small molecule associations by differential expression of gene following small molecule perturbation
Measurement: gene expression by L1000 assay

Increased expression (1):
TLR4
